Organism: Homo sapiens
Source: Harmonizome dataset LINCS L1000 CMAP Signatures of Differentially Expressed Genes for Small Molecules
Set type: small molecule perturbation
Association: gene-small molecule associations by differential expression of gene following small molecule perturbation
Measurement: gene expression by L1000 assay

Increased expression (39):
1060P11.3, ACTN4, AHCYL1, AKR1B10, AZGP1, C4BPA, CA12, CELSR1, CHI3L1, COL18A1, COL4A2, COL4A5, COL6A1, DDR1, ENO2, EVL, FCGR3B, FGFR3, G6PD, GRIA2, GSTA4, HPGD, IGFBP4, LDOC1, LRIG1,
MAP7, MLPH, NUCB1, P4HB, PDZK1, PDZK1IP1, PPL, PRKCD, RGS2, S100A12, SFTPC, TCN1, TFF1, TSKU

Decreased expression (52):
- ICAM2 (intercellular adhesion molecule 2)
- IFRD2 (interferon related developmental regulator 2)
- ANXA1 (annexin A1)
- ADI1 (acireductone dioxygenase 1)
- GTPBP8 (GTP binding protein 8)
- H4C3 (H4 clustered histone 3)
- MRPL15 (mitochondrial ribosomal protein L15)
- MFAP5 (microfibril associated protein 5)
- ANXA3 (annexin A3)
- CXCL9 (C-X-C motif chemokine ligand 9)
- ID1 (inhibitor of DNA binding 1)
- GTF3A (general transcription factor IIIA)
- MAT2B (methionine adenosyltransferase 2 non-catalytic beta subunit)
- IL1R1 (interleukin 1 receptor type 1)
- TXNDC9 (thioredoxin domain containing 9)
- ADGRG6 (adhesion G protein-coupled receptor G6)
- FNTA (farnesyltransferase, CAAX box, subunit alpha)
- EIF2S3 (eukaryotic translation initiation factor 2 subunit gamma)
- CDKN1B (cyclin dependent kinase inhibitor 1B)
- ATF1 (activating transcription factor 1)
- PRNP (prion protein (Kanno blood group))
- LSM6 (LSM6 homolog, U6 small nuclear RNA and mRNA degradation associated)
- TFPI2 (tissue factor pathway inhibitor 2)
- CCNE2 (cyclin E2)
- THBS1 (thrombospondin 1)
- GULP1 (GULP PTB domain containing engulfment adaptor 1)
- LXN (latexin)
- EIF5A (eukaryotic translation initiation factor 5A)
- IMPA1 (inositol monophosphatase 1)
- NUTF2 (nuclear transport factor 2)
- ATP6V0E1 (ATPase H+ transporting V0 subunit e1)
- RPS27L (ribosomal protein S27 like)
- CYCS (cytochrome c, somatic)
- C1orf54 (chromosome 1 open reading frame 54)
- COMMD8 (COMM domain containing 8)
- EEF1E1 (eukaryotic translation elongation factor 1 epsilon 1)
- CXCL12 (C-X-C motif chemokine ligand 12)
- OAT (ornithine aminotransferase)
- COL11A1 (collagen type XI alpha 1 chain)
- ARMCX1 (armadillo repeat containing X-linked 1)
- G0S2 (G0/G1 switch 2)
- GGH (gamma-glutamyl hydrolase)
- HIGD1A (HIG1 hypoxia inducible domain family member 1A)
- PRDX3 (peroxiredoxin 3)
- PAK1IP1 (PAK1 interacting protein 1)
- CD36 (CD36 molecule (CD36 blood group))
- LYPLA1 (lysophospholipase 1)
- TFPI (tissue factor pathway inhibitor)
- ANXA7 (annexin A7)
- DNAJC15 (DnaJ heat shock protein family (Hsp40) member C15)
- SRSF6 (serine and arginine rich splicing factor 6)
- LDHB (lactate dehydrogenase B)

Gene set: BRD-K42687792_-666_MCF7_24.0_h_10.0_um
